Gene set: DPF1
Species: Homo sapiens
Database: Harmonizome dataset CM4AI KOLF21J CRISPRi Gene Perturbation Atlas
Description: D4, zinc and double PHD fingers family 1.  (NCBI Entrez Gene Database, 8193)
Set type: gene perturbation
Association: gene-gene perturbation associations by differential expression of gene A following perturbation of gene B
Measurement: gene expression by RNA-seq

Increased expression (224):
CFHR4 MYBPC3 IL5RA OR2AG1 UCP1 TRIM74 C12orf71 OTUD6A POSTN CYP4F12 OR2B6 HES7 TM4SF4 SELPLG CLEC12A SERPINA10 ENTHD1 IL22RA1 AKR1C2 MUC6 UGT1A6 UGT1A8 CA4 ANKK1 EMCN
ERAP2 CCDC87 VENTX PODN FAM81B SOST IRX1 PASD1 SLC10A5 PNLDC1 TMEM132C RIMBP3C WNT8B SETSIP HBZ IL2RA DIO3 LGALS2 CLEC14A ASGR2 ICAM1 OR2A5 OR1R1 BEND2 HTRA4
FRG2C SPATA31C2 WDR64 GPR37L1 OR51M1 GCSAM IMPG1 CLEC10A GBP3 CENATAC CIMIP4 EXOC1L ZNF593OS MINDY4B MUCL3 H2BC3 LORICRIN ANGPTL8 H3-5 ABCA9 RNF183 APOBEC4 LRIT3 CATSPER1 IL31RA
CLIP4 MAGEB1 CLDN5 PCDHB11 IFIT2 PRR18 MYOC PIWIL3 LRRN4CL UGT2A1 ROPN1 GPR83 SASH3 BARX2 CCR8 CDSN ARMS2 CD300LG ICAM2 CCDC154 MAP3K19 KLF2 WFDC5 SLC6A13 CDH19
TRIM55 DRD5 WNT7B OR52K1 NANOGNB CLRN3 CRYBB3 GNA15 OR56A4 EDN3 CLDN34 RAD51AP2 S100A12 KCNS1 TSLP RETNLB MUC13 SERPINA5 IGIP FAIM2 SERPINB8 PLA2G2A KCNA2 HPGDS WNT10B
SLC36A2 VMO1 SLC38A3 PENK ITGAX LYL1 ISLR KISS1 EPGN ZNF843 PRR30 VSTM1 NT5DC4 HTR1B GOLGA8K HSPB7 ANGPTL5 ZBED6 OR9Q1 IFITM10 TAS2R46 TMEM156 NTSR2 NXF2 FOSB
ISX NKPD1 CD80 PCDHGB1 ASCL1 GP1BB STAB1 NLRP8 PATE2 GPBAR1 DNAJC22 ITPKA HSPB9 ZNF302 TMEM144 LONRF2 ABHD18 PSMD3 SLC2A9 RPLP2 PRCD NDN WDR91 CSNK1E FBXO7
ERVK3-1 UBA52 POLR2J LETM1 ARV1 RBPJ ELMO1 ADCY3 DENND2B SPATA22 MED11 CALM3 CEP70 FAM43A SDHD KAT7 ACSL5 SERINC3 ZFX MOBP MTOR RASA4B FAM86B2 AIFM3 ERFE
FDXACB1 SLC31A2 FGF16 SSX2IP AGBL4 MRAP SCARA5 RTF2 WDR13 DERA SLC30A3 FSTL3 CHCHD4 ZNF610 LRRN2 PGD RETREG2 BTBD6 RBM10 AHCY ORMDL1 BIRC5 DPH1 CHTF18

Decreased expression (85):
FMO3, LPAR5, DDX4, WBP2NL, TRPM1, MYCBPAP, SYNRG, SPINT4, IL18R1, SLC5A10, SYCE3, CHL1, MEF2B, SPOCK2, SIX1, C10orf67, ATP2B2, AJM1, TBC1D26, IGSF10, FIBIN, BEAN1, MYADML2, ANKRD55, CD27,
LYG1, PRLR, CNR1, RAI1, CCDC77, DNAH6, HOMER1, SMG9, MORN2, PTMS, GRIPAP1, CST3, FAM110D, ZMYM4, PRRC2B, TTLL6, SYNDIG1, ZNF572, COPS7A, TRPA1, NIPSNAP3B, LRP4, RPS6KA1, SSC4D, TP53RK,
PGM5, HSCB, PYDC1, H2AC25, UPP2, LRRC51, ARL4A, APLP1, GNAO1, CASS4, CDH4, ZBTB7B, PTPN3, SMOC1, WDR19, CHD9, XRCC2, WDR17, ZDHHC12, KDM1A, TRIM17, H1-4, CD59, HYLS1, NLE1,
TEX15, PGAP1, MYO1C, RHOA, PSIP1, FDPS, PRDM5, SNX8, H1-5, VAPB
